Organism: Mus musculus
Source: Enrichr library Drug Perturbations from GEO
Set type: genes differentially expressed after treatment with a drug or compound
Resource: http://www.ncbi.nlm.nih.gov/geo/

Up-regulated or higher (306):
Calml4, Pgap1, Plin4, Gm5859, AW551984, Hspa1b, Atp2b4, Gm14022, Itpripl2, Folr1, Sgcd, Gpx8, Igkv6-23, Spata31f1b, F5, Cdkn1c, Trh, Ptpn4, Avp, Slc35d3, Slc16a8, Ccdc51, Sstr2, C1ql1, Cd24a,
Vegfd, Filip1, Arhgap6, Ppm1m, Trhr, B3galt6, C030034E14Rik, C030013E06Rik, Gm3373, Slc7a3, Igfbp3, C130098B18Rik, Gpx3, Htr2c, Col9a3, Ppp1r3b, 3300002P13Rik, Cabcoco1, B230208B08Rik, Hey2, Gm46901, Hrh1, 4930481B07Rik, Adat2, Csrp2,
Esd, S100a9, Drc12, Cnih3, Ttr, Dnah7b, Resp18, Aloxe3, Zfp991, Sla, Hap1, 9630002A11Rik, Slc10a4-ps, 5031434O11Rik, Plcxd3, Arsj, Igkv8-30, Dynlrb2, Mlf1, Ypel2, Tmem91, Penk, Mir1931, H3c2, Slc29a1,
Rhpn2, C2cd4c, Zcchc10, Defb1, Tmprss11a, Baiap3, Otof, Fhad1, Acvr2a, Syt9, Ifitm1, Slc67a2, Rai2, Ncf4, Alg13, Rbm11, AI605517, Sertad4b, Kcnf1, Prl, Tmem231, Frem1, Shox2, C1ra, Zfp575,
BC030343, Wfdc2, Galc, Gpr6, Spin2c, Cntn6, Fam81a, Mucl2, Wdr25, 5430427G11Rik, Serpinb1b, Fgfbp1, Apaf1, Mia, Ptger3, Tunar, Ankrd42, Gm3893, Krt8, 3110035C09Rik, Cltrn, Pnma1, Crocc, Mcu, Dleu7,
Adcyap1, Ace, Jchain, Lcn2, Kcne2, Nr2f2, Adra2a, Syt10, Dkkl1, Krt77, Egln3, Cd36, Silc1, Myh7, Vgll3, Ptpro, 1700056N10Rik, Gm16386, Pierce1, Tox3, Lrrc3, Uggt2, Dnah7a, Zdhhc22, 3110035G12Rik,
B3galt1, Sostdc1, Pkib, Col6a2, Pxylp1, Ccl27al, Ehbp1l1, Plxnc1, Phldb2, Srsf2, Nog, Krt18, Zfhx2, Lgals3, Stox1, Pmaip1, Mrm2, Cndp1, Sult1a1, Glra2, Pabir2, Esr1, Irs4, Hpcal1, Mtrex,
Itgam, Klf4, Qrfpr, LOC100310, Foxp2, Drd1, Tpbg, Pttg1, Nxph2, Sulf1, Ctla2a, Gm2897, Rsph4a, Rmst, Arhgap36, Gm8350, Tcfl5, Arrdc2, Cd44, Myo7a, Cdhr1, Syce2, Gnb4, Ecrg4, Hes5,
Hs3st3a1, Fam216b, Sh2b2, Fign, Pcsk1, Zfp467, Slc66a3, Efnb2, Vat1l, Fzd1, Cartpt, Efhd2, Fam149a, 9330109K16Rik, Ccn2, Sod3, Gpr101, 9130002K18Rik, Mrap2, Hook2, Unc5d, 1700012D01Rik, Camk2d, Iglc2, Otx2,
Iglv1, AU023762, Oca2, 9530056K15Rik, Clic6, Grem2, Pygl, Gabra3, Mdfic, Prkg2, Vat1, Ehd4, Nfil3, Emb, Dnajc28, Dlk1, Ngb, Sstr1, 5033430I15Rik, Ccl27b, Tal1, Kcna5, Hgf, Cbln4, Gh,
Arhgap26, Rdh5, Rbm20, AI844685, Iglc3, Lars2, Cplx3, S100a8, Fbxo46, Timmdc1, Kcnj13, Miip, Aph1c, Tmem255a, A430108G06Rik, Lypd1, Cxcr4, Pwwp3b, Chl1, Myl4, Tnnc1, Slc18a2, Rgs16, Prr32, Tac2,
Col8a2, Hilpda, Pianp, Shb, 6030487A22Rik, Mest, Sox11, Nmbr, Ccne2, Gm3579, Bmp2, Steap1, P4ha2, Rxrg, Lrrn4, Angpt1, Smco4, Cntn3, Igha, Necab1, Lrg1, Slc27a2, Zcchc12, Ecel1, Rbp1,
Kcnj16, Myh6, C3, Gm12371, Dsc3, Dram1

Down-regulated or lower (293):
Phxr1, Tgfbi, Anxa3, Fn1, Gm13446, Mxra7, Ryr3, Lig1, Arc, Atp2b3, Tubb2a-ps2, Slc40a1, Sinhcaf, A830010M09Rik, A130004G11Rik, Copz2, Hsd11b1, Dnajb14, AW047730, Crybg2, Zfp939, D17Ertd165e, Tie1, 5031426D15Rik, Tfg,
Rspo1, Dhx34, Ifit3, Fa2h, Heg1, Apln, D030002E05Rik, LOC552882, 6330417A16Rik, Aox1, Pmp22, Sycp3, Lama2, AI480624, Klk6, Cd34, 8030447M02Rik, Cst7, Pgam2, Gm16489, 9630019E01Rik, Mrc1, 9130022E09, Col6a3, AA409587,
2810455B08Rik, C81608, Myh7b, 2900072G11Rik, Efhc1, 8030448K23Rik, AI314604, Gm19531, 4833417J20Rik, Sema7a, Pomc, Gvin1, Aldob, Mkx, Cxcl10, Mcm8, Icam2, Shroom4, Col5a1, Itih2, Srgn, Fv1, 9530086O07Rik, D9Ertd115e, Xlr3b,
Omd, Arpc1b, Samd5, Tmem125, Prdm5, Trpc5, 4832406H04Rik, Mdfic2, AU018552, Mamdc2, Cdh20, Mid1, Gbp3, Vwa3b, Padi2, Tek, D630038D15Rik, Tshz2, Gpr37, Vwf, Gm12264, Kcnh5, 9430047L24Rik, Scgn, 5830426K05Rik,
H2-L, BC022960, D130062J21Rik, AU015603, 6720407P12Rik, Luzp1, 6430706D22Rik, A030007N12Rik, Pglyrp1, Exph5, Sgpp2, Srebf1, Lilrb4a, Coro6, LOC552904, Osbpl3, Gm17586, Adgrd1, D4Ertd76e, Fads6, Clec7a, Depp1, Trem2, H4c8, Ankrd29,
Mal, Cav1, Aox4, Snapc4, Scd1, Dzip1l, C230079E05Rik, Slc25a45, Samd12, 6820402I19Rik, Kcnq5, D130051D11Rik, Tlr13, C030014A21Rik, Rgl3, Abca1, Dgki, Chi3l1, Cxcl13, Adgre1, Klf2, A330076H08Rik, Cd52, Mpeg1, B830007D08Rik,
Abcb1a, Stac2, Vgll4, Npc1l1, Trf, 5830462P14Rik, Tns2, Zbtb12, Naalad2, A730073F16RIK, Aspa, Syt2, Nrep, Gm11681, Pld4, 3110047M12Rik, Nod1, AW555355, Tgtp1, Npas4, 9130004J05Rik, A230071A22Rik, C80258, Erdr1x, Pllp,
Echdc3, 1810062O18Rik, 1110006E14RIK, D230021J17Rik, B230205O20RIK, Wnt5b, Inmt, Ddit4l, Litaf, Ccl6, Kcnab3, LOC553089, Celsr1, E030016H06Rik, Akr1c18, Cfap54, Ago2, Mirlet7b, D19Ertd132e, Sdsl, Zer1, Yipf4, 3100002H09Rik, Cpne9, Lum,
Gstt2, Thbs4, Irf9, Pf4, 1700047M11Rik, Olfml1, Fcrl2, Ncf2, Itgb2, Rps4l, Enpp1, Itih5, D15Wsu126e, Acvr1c, Acy1, Ugt8a, Dzip1, Cxcl5, Nr4a1, Txnip, Xist, Bhlhe41, Apod, Scn4b, Nuf2,
BB211804, LOC100505027, Esam, Cyp4f16, Grin2a, 5330439K02Rik, Dnai1, Tnfrsf25, Zfp783, C1ql2, D3Wsu106e, Myl1, Col5a2, LOC100503186, Tmem81, Cthrc1, Pdcd5-ps, D1Ertd564e, Igfbp6, Prom1, Slc26a8, Atp13a5, Bglap2, Ctsz, Emcn,
Serping1, Sapcd1, Btg2, 2900034C19Rik, Ift20, B930025B16Rik, 6430598H11Rik, Gls2, Ly6a, Cd68, 4833414E09Rik, Snap91, DXErtd242e, Gjb1, Gpr34, Spata7, Tekt1, AL023051, Ctsh, Lncpint, Tyrobp, Itm2a, 9930031P18Rik, Rorb, Slco1a4,
Gm4432, Cx3cr1, BC035044, BC051142, A130001G05Rik, Vtn, Kcns1, Gm15527, Grm3, Col3a1, Gbp10, Plcd3, 1700008O03Rik, Ninj2, Ifitm3, Cyba, Ifit1, 5230400M03Rik

Gene set: pioglitazone DB01132 mouse GSE32536 sample 2797
Study: GSE32536
